# dehydrocholic acid-1523

Organism: Homo sapiens
Source: Harmonizome dataset CMAP Signatures of Differentially Expressed Genes for Small Molecules
Set type: small molecule perturbation
Association: gene-small molecule associations by differential expression of gene following small molecule perturbation
Measurement: gene expression by microarray

Increased expression (97):
ABCC3 ACVR1B AGMAT AHNAK2 AKAP8L AMPD3 ARHGDIB ARL4C ARR3 ATRNL1 BAIAP2 BBS9 CD70 CERS4 CFHR2 COL1A1 CORT CST1 DDR1-DT DEFB126 DHRS12 DNAAF1 DNAJC28 DND1 DOCK5
DYRK3 ENOX2 ENTPD3 EPM2A EPS8L3 EPYC EVA1B EXOSC1 FBXW10B GEM GLDC GPC3 GPR143 GRIP2 HERC3 HOXD1 HR IKBKE ISG20 ITGA2B KCNIP1 KHSRP KIR2DL3 KRT17 LMO4
LPXN LRP12 MARK4 MET MLANA MNMIP1 MTCL2 MYB MYCN NAB1 NF1 NNAT NR6A1 OPTN PALM PGBD5 PIK3CD PKD1L1-AS1 PLAUR PPP3R1 PRF1 PRODH RABEP2 RAP2B RFX2
RMND5A RNF122 RPL10L SAFB SAMD4A SIRT3 SLN SND1-IT1 SPAM1 SPOCK2 STK24 SYT5 SZT2 TIMELESS TLN2 TNFRSF10C TRIO TUBA3C UCN VAC14 ZFHX4 ZNF606

Decreased expression (97):
GDAP1, AUH, GRB7, TIMM50, FURIN, OSMR, C5AR2, CCDC170, TRIM5, MBOAT2, THBS3, ZBTB6, MBTD1, BCORL1, POLD1, ETAA1, KLHL25, THAP1, MOCS3, CNR2, ELP3, ZNF211, SOAT1, WDR25, FOSL1,
F2R, SERPINA5, LIN7A, SUV39H2, RFTN1, ZNF652, ZNF180, CPPED1, LRP2, RPAP1, H2AC17, SULT4A1, MNX1, SFT2D2, SLC12A5, ZNF394, ALPK1, ITGA3, KCNMB3, IL4R, RAD54L2, PLEKHB1, WDR4, UPP1, RANBP17,
RARS1, B3GALT4, C3, ADAM15, ELOVL4, ZNF480, ZNF428, PADI2, RNF43, ABHD17B, LOC257152, MAPKBP1, DNAJA4, IPO13, IMPDH1, CTSF, RAB30, OR7E156P, ATP8B2, SLC68A1, SLC38A12, ZNF76, TRAIP, IL17RA, NACA2,
CENPQ, PDPR, TFF2, SLC2A8, SPIDR, GAMT, LRFN4, BEX4, GINS4, ZNF205, ZNF665, ALOX12P2, MUL1, EIF2S3, TAF13, SCD5, IRF2BP1, RPS6KC1, METTL16, CNN2, FGD1, SLC3A1
